Organism: Homo sapiens
Source: CM4AI KOLF21J CRISPRi Gene Perturbation Atlas, Harmonizome

Up-regulated genes (202):
CHTF8, FMNL1, CFTR, KAT5, EPX, DRGX, COL19A1, SLC11A1, SIGLEC16, TTLL8, CSNK2A1, GPR12, DNASE1L2, ROPN1L, SLC4A1, CFH, IARS2, IRX6, GLYAT, CDX1, RFPL1, DDC, NPY2R, C22orf42, UGT2B17,
RNF133, BEND2, PTTG2, MUCL3, NOS2, DIRAS3, SPATA4, PPM1J, EZHIP, ADH1A, OR9Q1, CCNI2, FGF17, ALDOB, GARIN6, TCHH, CHI3L2, VTN, SMDT1, TMEM163, RXFP2, CIDEB, SGCA, COX7A1, VPS52,
LEKR1, HECW2, VTCN1, TAS2R19, TAS2R60, CIBAR2, CST7, BATF, SSTR1, OSTN, LIX1, ZNF174, VCX2, CGA, ALKAL2, CD34, CEBPA, MPLKIP, GOLGA6D, GALNT5, ITK, MYOT, HTRA4, TSGA13, C1QTNF9B,
MCHR1, RGSL1, FRRS1L, DPRX, CD274, TBPL2, FOXC1, GNAT3, H2BC1, CPLX4, POU4F2, FAM9B, TPBGL, TBC1D3L, DNAJB13, EVPL, ADAM18, AKR1C2, PROP1, ADTRP, TRPM8, KASH5, NATD1, GOLGA8J, HGD,
CNR2, PLPP6, GYS2, SEPTIN4, NOTCH2NLB, OR1C1, LECT2, EIF5, FNDC1, SMPX, PDE10A, CIMIP4, IL2RG, SCARB2, SYCP1, PCK1, ABCC11, TEX35, RPEL1, HSPB6, NICN1, MUCL1, GRIA2, OR2A5, FOXS1,
FBXO47, IFT27, UNC13C, UGDH, COPZ2, SPRR2F, EEF1G, SHISA3, BBLN, TRHR, DLX6, IGFL3, SERPINB7, GIMAP4, DNAJC5B, DYDC1, MRC1, RD3, UBE2V2, CCDC87, DKK2, CLEC18A, ISL1, PCDHB13, ACADS,
TNF, THSD8, TMEM215, TTC36, GMCL2, KCNA1, SLBP, DLL4, CLXN, SFT2D3, OLIG3, MMP3, MYOG, CT55, APOA5, RERGL, ADAD2, DUSP7, SLC25A47, ZP2, CLRN3, RHCG, WNT9B, CD3E, TNNI1,
ARL4D, SIRT5, ANXA10, ALOX15B, ZNF804B, ACY3, SLC34A1, ADAM30, RAPGEF5, C13orf46, PCDHA4, NPFFR1, CPSF4L, TMPRSS11F, MAG, OR13C4, EMP1, DMRTB1, PPBP, HTD2, ACER2, MORC1, CFAP184, EPB41L4B, NPIPB8,
OR56A4, GPR137B

Silenced gene: SNCG
